# NLGN3_KD_GDS4759_336_mouse_E16 primary cortical neuron cultures

Organism: Mus musculus (genes given as human orthologs)
Source: Harmonizome dataset GEO Signatures of Differentially Expressed Genes for Gene Perturbations
Set type: gene perturbation
Association: gene-gene associations by differential expression of gene A following perturbation of gene B
Measurement: gene expression by microarray

Increased expression (255):
ACAT2 ACO2 ALDOC ALG8 ALOX15B ANKDD1B AP1M1 APBB1IP APOE ARMC3 ARNT ASTN1 ATF5 ATG4D ATP5F1A ATP5MC3 ATP5PD ATP6AP1 ATP6V0C B3GNT1 B3GNT6 B4GALT4 BASP1 BIRC3 BPIFC
BTBD10 BTF3L4 CALY CAPZA1 CATSPERQ CBFB CCDC174 CCT5 CCT6A CD209 CDC73 CDCA8 CDH6 CDK14 CEP192 CKS2 CLCF1 CLIC6 CLK2 COPZ1 CORIN COX11 COX6B1 COXFA4 CST3
DCAF7 DENND1B DHRS11 DMXL2 DNAAF4 DNAH12 DSTN DTX3 DUOX1 ECM1 EEF1A2 EIF3G ELP5 EPHA3 ERLIN2 ERO1B ESS2 FAM107B FCF1 FCMR FLNB FNTB FOXP4 FTL GABRB1
GALK2 GAS2L3 GAST GCSH GGACT GLMN GPX4 GRM3 GSN GTF3A GUCY1A1 HARS1 HEATR5A HEATR6 HEYL HIGD2A HORMAD1 HOXD13 HPRT1 HSBP1 HSPA1L ICAM5 IGSF21 IKBKG IL17B
ISCU ITGA3 ITM2C JAGN1 KIRREL3 KLF7 LCA5 LDOC1 LMNB1 LMO1 LRRC58 LYPLA2 MANF MAP10 MAST4 MBTPS2 MCPH1 MCTS1 MED24 METAP1 MGP MID1IP1 MIPOL1 MON1B MORF4L2
MTX2 NAP1L3 NCKAP1 NDUFA13 NDUFA8 NDUFV3 NEGR1 NEK8 NIBAN3 NKAIN4 NMNAT2 NNAT NPC1L1 OAZ1 OLFM1 OMP OR10A4 OSMR PAX7 PDGFRA PDHA1 PDXP PFKM PGAM5 PGK1
PHF12 PIP4P2 PLA2G7 PLEKHG5 PLXNA2 PNO1 PPIA PPIE PPOX PPP1R14C PPP1R37 PPP2R1A PRDX5 PRICKLE2 PRKN PRMT5 PSMB2 PSMB6 RAB3A RAC3 RAD51AP1 RAMAC REEP2 RETREG1 RFX7
RGL3 RPL10A RPL11 RPL15 RPL18 RPL18A RPL36AL RPL38 RPL4 RPL8 RPLP0 RPS12 RPS14 RPS19 RPS26 RPS27A RPS29 RPS8 RSL1D1 RTN1 RUSC2 RWDD1 SAMD11 SCN11A SCOC
SERINC1 SF3B4 SFRP2 SFXN1 SH3GL3 SIDT1 SLC12A2 SLC18A3 SLC22A4 SLC33A1 SLC35B1 SLC35D3 SLC7A14 SNTB1 SNX32 SOX2 SPACA1 SRPX SSH2 STAU1 STON2 TACC2 TAFA3 TAGLN3 TBCB
TCF7L2 TECPR1 TGIF1 THOC1 TIMM8B TMA16 TMA7 TMEM160 TMEM50A TMX2 TRAPPC2 TSPAN13 TSPOAP1 TUBB TUBB2A TUBB2B TUSC3 UBE2E1 UQCR11 UQCRC1 VBP1 VCP WDR55 YWHAH ZCCHC24
ZCCHC9 ZDHHC15 ZFAT ZNF180 ZNF276

Decreased expression (223):
AADAC, ABCC2, ACCSL, ACTRT2, ADAM32, ADAMTS19, ADAMTS8, ADAMTSL4, ADRB2, AGMO, AGTR2, ALAS2, ALCAM, ALLC, AMBP, AMIGO2, AMPD3, ANKRD55, ANXA3, API5, AQP1, ARSJ, ASCL2, BHMT, BRD10,
C1QTNF3, C5, CALML5, CAMK1D, CASP1, CCDC117, CCDC25, CCDC85B, CCK, CCT4, CDH1, CELA2A, CENPI, CLDN5, CNN1, CNOT4, COL4A5, COPS3, CPN2, CPNE9, CRABP2, CREBL2, CRH, CTRB2, CTRL,
CTSF, CTXN3, CWC15, CYP1A2, DAND5, DDC, DNAI3, DNAJC15, DNAJC24, DPPA5, ECSCR, ELP2, EML3, EML4, EPHX3, ERICH3, ESRP1, FAH, FAM219B, FGG, FYB1, GCHFR, GLE1, GNAT1, GNG7,
GSTM1, GTF2A2, H2AJ, H3C3, HBZ, HERC3, HEY2, HIRIP3, HPS5, HSPB9, IFI30, IL12B, IL6, ISYNA1, ITGAM, ITSN2, KATNA1, KCNJ13, KCNK5, KERA, KRI1, KRT20, KRT26, KRT27, KRTAP1-3,
LCORL, LIM2, LMLN, LOC729800, LRRC15, LRRC45, MAEA, MAEL, MAPK14, MARVELD2, MBD3L1, MDM4, MEAK7, METTL14, MMP17, MRGPRX2, MSI1, MUL1, NCAPG, NEB, NFE2, NKAP, NMUR2, NOTCH3, OCA2,
OLFML1, OLFML2A, OTUD4, P2RY6, PADI1, PGR, PHOX2A, PIEZO2, PIWIL1, PLA2G3, PLAC1, PLEKHG2, PLG, POMK, PON1, PPFIA3, PPP1R14A, PPP1R36, PRKAB2, PRSS41, PSMA1, PSMA6, RAB20, RAB30, RAB8A,
RB1CC1, RFX4, RHOD, RHOF, RNASE1, RNASE10, ROBO4, RSPH3, RUNX1T1, SCIN, SEC24C, SERPINA6, SERPINB1, SERPINF1, SERPING1, SLAMF8, SLC17A3, SLC25A41, SNAI1, SPAM1, SPRYD4, SRPX2, SSTR5, STAT1, STK3,
STOM, SUMF1, SYNGR4, TACR1, TACSTD2, TAF1A, TCL1A, TDRD5, TEKT4, TENT5C, TEX22, TFAP2E, TICAM1, TLE5, TLR1, TMEM87B, TMPRSS13, TMT1B, TNFAIP1, TNFRSF13B, TNFRSF18, TNFSF4, TNNC2, TPSG1, TREH,
TUFT1, TXK, TXLNB, TYW2, UBE2U, UBQLN3, UBR4, ULBP1, VAMP8, VPS11, VPS4B, WDHD1, XDH, XKR5, ZHX1, ZNF12, ZNF207, ZNF217, ZNF433, ZNF597, ZNF703, ZNF750, ZNRF2

Study: GDS4759
Link: http://www.ncbi.nlm.nih.gov/geo/query/acc.cgi?acc=GDS4759
